# Gallamine Triethiodide-2.5 mg/kg in Saline-Rat-Heart-3d

Organism: Rattus norvegicus
Source: Enrichr library DrugMatrix
Set type: genes differentially expressed in rat or human cells and tissues after a compound
Resource: https://ntp.niehs.nih.gov/drugmatrix/

Up-regulated or higher (312):
Sds, Pkp2, Fahd2a, Ldhal1, Mavs, Grn, Mrps9, Mrpl32, Stn1, Tnnt2, Fbxw5, Dyrk2, Neurl2, Usf2, Cstb, Ldb3, Glrx3, Nme2, Tcf4, Depp1, Acadl, Cd47, Rxrg, Penk, Slc25a30,
Hcfc1r1, Slc25a4, Lrpprc, Mfn2, Hip1, Dnajc15, Ubl3, Ccdc141, Afg3l2, Arl8b, RGD1565157, Qki, Ncln, Myl3, Actn2, Zeb1, Ddx1, Mmp14, Psmb4, Cdc5l, Ywhah, Trio, Hipk2, Sh2b1, Tsen34,
Tgoln2, Trim35, Mrpl45, Atp5mf, Lgals1, Psmc2, Grpel1, Larp4b, Myo9b, Chchd3, Rpl23, Mrpl18, Mtx2, Col2a1, Akt1, S100a16, Gga3, Abcb6, Dnpep, Mrpl30, Lman1, Ca14, Serbp1, Hrc, Kars1,
Hnrnpm, Pnpla2, Tmem147, Irf2bpl, Galnt2, Ube2g2, Pacsin2, Uqcc2, Mdh1, Cic, Nrep, Mdh2, Vegfa, Ndufaf3, Bag3, Uqcrh, Smad5, Bckdhb, Emc10, Serpini2, Etfb, Srrm2, Luc7l2, Bsg, Lamtor2,
Pcdh19, Acads, Cav3, Trak1, Cdv3l1, Retsat, Irf7, Cops9, Nfe2l1, Pyroxd2, Secisbp2l, Ddi2, Alpk3, Rps20, Ndufb11, Dync1li2, Myadm, Ckm, Hadh, Cd74, Fundc1, Ndufs6, Ivd, Araf, Fam162a,
Mllt6, Tpm1, Txnip, Gadd45gip1, Cmbl, Atp5f1d, Ndufb5, Mrpl41, Ddit4l, Tmem38a, Lama4, Psmd4, Tmem204, Atp5pb, Ndufs2, Chd4, Phldb1, Tnni3, Alkbh3, Tmem134, Mypn, Samm50, Tbca, Lcp1, Ybx3,
Rps11, Hectd1, Cpt1b, Atp5mc3, Wsb2, Timm10, Fblim1, Mrps25, Ttc1, Pgm2, Nfib, Nnt, Psme1, Ndufa5, Kpna3, Ran, Smpd1, Zfand6, Rps8, Vdac3, Pecr, Pts, Ndufa10l1, Macrod1, Ldhb,
Hhatl, Sert1, Rpl6, Gpat4, Txlnb, Col6a3, Rpl35a, Kcnk3, Fitm2, Slc6a8, Son, Agpat1, Acadm, Nisch, Ndufa3, Ncoa1, Cox8b, Pkig, Decr1, Ap1s2, Ankmy2, LOC690109, RGD1564906, Mrpl28, Pdp1,
Ahdc1, Acaa2, Bag6, Phpt1, Smap2, St3gal5, Ehd4, Rps19, Dsp, RT1-Da, Tfam, Coq10a, Mtres1, Obscn, Nptxr, Dlc1, Hccs, Plpp3, Cox10, Zfp644, Gpc1, Coa5, Kcna2, Cops6, E2f5,
Acat1, Trex1, Timm8a1, Ctsf, Kmt5a, Phlda1, Alas1, Mrps23, Ptp4a3, Ptpn11, Memo1, Src, Immt, Anp32a, Sorbs1, Chmp6, Itgb1bp2, Tob2, Atp5f1a, Ldha, Ehd2, Slc4a1ap, Cxxc5, Spop, C13h1orf115,
Dennd2b, Tns1, Mrpl16, Psma4, Cox14, Pan3, Inpp5a, Rbm10, Atp5f1c, Fmc1, Rps17, Laptm4b, Mrps33, Serf2, Zbtb7a, Dram2, Nek9, Psmd11, Rnpep, Plaat3, Eef1b2, Ipo13, Csnk1d, Echdc2, Wdr1,
Cipc, Crat, Clic5, Cox7b, Tmem256, Sdf4, Rpl32, Park7, St3gal6, Tyrobp, Fth1, Eif5b-ps1, Prkar1a, Mrps28, Csde1, Ephx2, Cox5a, Sugp2, Atp2b1, Rbis, Adora3, Spink8, Pxmp2, Fmnl3, Eef2,
Lamp1, Rnf7, Rnf10, Kcnt1, Ndufb8, Arhgef7, Tsc22d4, Tcea3, Acadvl, Mylk3, Ndufb7, Washc3

Down-regulated or lower (287):
Prps1, Rgs2, Gspt1, Gpx3, Itgbl1, Mvk, Timm21, Mtus1, Nudt4, Rab5a, Cisd1, Itgb1, Rpl39, Ier2, Hltf, Idh3g, Egln1, Col4a5, Cmpk1, Npm1, Sorbs2, Chtopl1, Acox1, Snx3, Nlgn2,
Sptbn1, Adamtsl4, Fitm1, Gyg1, Rcan2, Sdhb, Hnrnpk, Rraga, Map2k1, Ccng1, Isca1, Fhl2, S100a4, Gja1, Glul, Micos10, Rnase4, Mims1, Ak3, Pnrc1, Hprt1, Igfbp5, Cs, Rpsa, Psmb3,
Ackr3, Sdcbp, Tuba1b, Use1, Raly, Tagln, Abra, Lmcd1, Cops4, Tnfsf12, Lamp2, Eln, Gdi2, Fech, Pabir1, C7h8orf82, Akr1c14, Hmga2, Fam174a, Mat2b, Adprhl1, Rpl10, Selenop, Btg2, Vps25,
Serp1, Akr1b1, Rheb, Flna, Rarres2, Phb2, Rps15, Slc38a2, Srsf5, Gnb1, Ibsp, Pgk1, Dennd5a, Rrad, Pole4, Hipk1, Casq2, Cd63, Uso1, Syncrip, Hspb8, Jam2, Ybx1, Tfrc, Thada,
Rpl10a, Schip1, Zfx, Ndufb10, Ppp1cc, Plekhb2, Baat, Banf1, Fos, Psma1, Ece1, Ppp1cb, Eef1g, Ivns1abp, Hadhb, Tmem65, Tspan3, Dcn, Pnp, Srsf11, Arhgap21, Apbb2, Ppp2r1b, Chmp5, Igfbp6,
Gypc, Ltbp4, Scn7a, Fyttd1, Fhl1, Anp32e, Hnrnpa1, Dstn, Folr1, Herpud1, Sparcl1, Zfp36, Pklr, Asic3, Timm17a, Rtn1, Tubb4b, Ppp1r14c, Dcph1, Dlat, Tmpo, Stard7, Coq7, Manf, Pofut2,
Gabarap, Ubqln4, Sft2d1, Rpl12, Arf4, Gask1b, Ppm1b, Mybpc3, Tagln2, Hspa5, G0s2, Cycs, Suclg1, Kmt2b, Tmed2, Mpc1, Acsl1, Sesn1, Tmed4, Prdx2, Prph, Sln, Bpnt1, Ppp2ca, Clu,
Bri3, Bzw2, Khk, Dek, Eif5, Pgap6, Pgam1, Mgp, Tppp3, C19h1orf198, Pdk4, Cyp4b1, Pdlim3, Atad1, Mlip, Cd36, Anxa5, Snw1, Pacsin3, Shmt2, Pnrc2, Rbm39, Plk2, Popdc2, Cdc42,
Echs1, Rps6, Rab11a, Slain2, Gfm1, Atp5mc2, Dusp3, Sdhd, Rack1, Apoe, Mrpl42, Unc119, Cr1l, Pmp22, Mrps5, Ctbp1, Eif2s2, Tram1, Col4a1, Cox15, Id3, Msl3, Calm2, Tcp11l2, Egln3,
Csrp3, Col5a1, Fez2, Tmcc2, Acta1, Perp, Emc2, Bzw1, Crym, Il11ra1, Maf1, RGD1561181, Copa, Dnlz, Csrp1, Slc2a4, Slc25a3, Lypla1, Puf60, Cox6a2, Fkbp1a, Plaa, Tpm4, Tsc22d1, Rab11b,
Dkk3, Atp5po, Cavin1, Ccn2, Cd48, Hspb6, LOC685548, Ube2g1, Atf3, Mrfap1, Mfap5, Fbxl5, Sypl1, Anxa1, Cept1, Pln, Atp5mc1, Mmrn2, Itm2c, Dynll1, Itga7, Canx, Apoo, Vim, C17h6orf62-ps1,
Nedd4, Hsbp1, Hacd1, LOC120101643, Cav1, Sparc, Tpm2, P4hb, Napa, Dmac1, Polr2c, Ube2b
